# CRCGN014_HEPG2_3H:F17

Organism: Homo sapiens
Source: Harmonizome dataset Carcinogenome Chemical Perturbation Carcinogenicity Signatures
Set type: small molecule perturbation
Association: gene-small molecule perturbation associations by differential expression of gene following small molecule perturbation
Measurement: gene expression by L1000 assay

thiram 39.6 um perturbation at 3 h in HEPG2 (Carcinogenome)

Increased expression (202):
HSPA1A DDIT4 BAG3 P4HTM HMOX1 BZW2 TIMM22 EGR1 KIFBP DNMT3A BTK C2CD2 DNAJB1 MSRA LPAR2 ST3GAL5 IL1B PPP1R13B HSPA1B NPDC1 PMAIP1 MEST PLA2G4A CGRRF1 JUN
TXNL4B TRAPPC6A CAB39L UBE2L6 FAIM IER5 RAB21 HTRA1 GSTZ1 FUT1 CCNA1 CAPN1 ZFP36 PRKCH NOSIP CHAC1 BPHL PTGS2 JMJD6 H2BC12 NR1H2 ALAS1 MLLT11 SOX2 CHN1
PIK3CA SMNDC1 PTPRK DENND2D NOTCH1 MYLK HABP2 ADRB2 NVL PRKX RTN2 TDRD12 CEBPD RAI14 BAMBI LY6G5C ABCC5 TNFRSF10D DOC2A IGFBP2 ARC PFKFB3 GABRA4 ANKRD49 TIPARP
TREM1 TES TEX11 RFPL3 BRSK2 HMGCR PHKA1 TESK1 FJX1 TRIM13 DUSP8 SH3BP5 CORO1A AGL CIAO3 ATP11B GPATCH2L HPSE TERT SOCS2 PDE9A CA7 GNLY BUB1B H2BC3
FCHO1 EED PPP1R14D AMOTL2 IGFBP3 PTK2 DUSP11 ZBTB18 GHR EYA3 KCNMB4 MT1E JAG2 HSPA6 IPO13 FRS2 CYCS ARHGDIB MT1F KITLG CPSF4 ATF3 CHST4 DNAJB5 ARL4C
GPR63 SORBS3 GUCY2D DGKB CRX MUC1 MYOZ3 SLC16A2 SLFN12 GRIN2A SLC20A2 NGRN KLHDC8A CD9 CCRL2 MAFF KCNA1 WNT7B TPST2 GFOD1 GNAT2 TYROBP UFD1 CLDN7 ALKBH1
PRAMEF10 SCN8A ILK LYRM4 LIN37 ITIH1 UST KIR2DL4 GOLT1B PUDP TIMP2 DENND1B ERO1A CRYGA RIPK1 NXF3 PTMS KIF20A LOXL1 NCS1 CRABP2 AIPL1 MYLIP SLC35A1 STK10
TNF RFNG FAM131B SERPINB2 KLRB1 LYN CRYBB1 TENT4A CCDC30 TBXA2R KIAA1614 PLEKHG5 ZBTB39 PLSCR1 OR51E2 OR2C1 CCL1 RHBDF1 HIKESHI MMP13 FRMPD4 TSC22D3 ATG5 ZBTB7C LYZL6
H2BC21 AMH

Decreased expression (145):
- VAT1 (vesicle amine transport 1)
- DSG2 (desmoglein 2)
- LRPAP1 (LDL receptor related protein associated protein 1)
- ZDHHC6 (zDHHC palmitoyltransferase 6)
- GNAS (GNAS complex locus)
- SLC35F2 (solute carrier family 35 member F2)
- SKIC2 (SKI2 subunit of superkiller complex)
- IDH1 (isocitrate dehydrogenase (NADP(+)) 1)
- TARBP1 (tRNA guanosine 2 -O-methyltransferase TARBP1)
- LDHD (lactate dehydrogenase D)
- TM9SF3 (transmembrane 9 superfamily member 3)
- FBXO7 (F-box protein 7)
- ABCB6 (ATP binding cassette subfamily B member 6 (LAN blood group))
- ETFB (electron transfer flavoprotein subunit beta)
- STK25 (serine/threonine kinase 25)
- PRCP (prolylcarboxypeptidase)
- PCNA (proliferating cell nuclear antigen)
- TM9SF2 (transmembrane 9 superfamily member 2)
- STUB1 (STIP1 homology and U-box containing protein 1)
- EIF5 (eukaryotic translation initiation factor 5)
- PCCB (propionyl-CoA carboxylase subunit beta)
- IARS2 (isoleucyl-tRNA synthetase 2, mitochondrial)
- ACAA1 (acetyl-CoA acyltransferase 1)
- TRPC4AP (transient receptor potential cation channel subfamily C member 4 associated protein)
- INTS3 (integrator complex subunit 3)
- ZMIZ1 (zinc finger MIZ-type containing 1)
- LGMN (legumain)
- CHPT1 (choline phosphotransferase 1)
- CD320 (CD320 molecule)
- AKAP8 (A-kinase anchoring protein 8)
- MLEC (malectin)
- PKIG (cAMP-dependent protein kinase inhibitor gamma)
- BLCAP (BLCAP apoptosis inducing factor)
- DDB2 (damage specific DNA binding protein 2)
- GRWD1 (glutamate rich WD repeat containing 1)
- TXLNA (taxilin alpha)
- PSIP1 (PC4 and SRSF1 interacting protein 1)
- CHERP (calcium homeostasis endoplasmic reticulum protein)
- RBM6 (RNA binding motif protein 6)
- NUP43 (nucleoporin 43)
- C2CD5 (C2 calcium dependent domain containing 5)
- HEATR1 (HEAT repeat containing 1)
- TSKU (tsukushi, small leucine rich proteoglycan)
- ZNF586 (zinc finger protein 586)
- PNKP (polynucleotide kinase 3'-phosphatase)
- LBR (lamin B receptor)
- CDC20 (cell division cycle 20)
- GET1 (guided entry of tail-anchored proteins factor 1)
- CDC25B (cell division cycle 25B)
- AMDHD2 (amidohydrolase domain containing 2)
- GAA (alpha glucosidase)
- PUF60 (poly(U) binding splicing factor 60)
- NISCH (nischarin)
- CIRBP (cold inducible RNA binding protein)
- TRAPPC3 (trafficking protein particle complex subunit 3)
- PNPLA6 (patatin like domain 6, lysophospholipase)
- GLOD4 (glyoxalase domain containing 4)
- AFG3L2 (AFG3 like matrix AAA peptidase subunit 2)
- COG7 (component of oligomeric golgi complex 7)
- TSPAN4 (tetraspanin 4)
- TATDN2 (TatD DNase domain containing 2)
- TTC31 (tetratricopeptide repeat domain 31)
- DCPS (decapping enzyme, scavenger)
- PLEKHJ1 (pleckstrin homology domain containing J1)
- PLOD3 (procollagen-lysine,2-oxoglutarate 5-dioxygenase 3)
- MYBL2 (MYB proto-oncogene like 2)
- MAPK13 (mitogen-activated protein kinase 13)
- MGAT4B (alpha-1,3-mannosyl-glycoprotein 4-beta-N-acetylglucosaminyltransferase B)
- B4GAT1 (beta-1,4-glucuronyltransferase 1)
- XPC (XPC complex subunit, DNA damage recognition and repair factor)
- RBBP4 (RB binding protein 4, chromatin remodeling factor)
- KHDC4 (KH domain containing 4, pre-mRNA splicing factor)
- NAGPA (N-acetylglucosamine-1-phosphodiester alpha-N-acetylglucosaminidase)
- GOLGA8A (golgin A8 family member A)
- CASP3 (caspase 3)
- RAP1GAP (RAP1 GTPase activating protein)
- RPIA (ribose 5-phosphate isomerase A)
- TOP2B (DNA topoisomerase II beta)
- U2SURP (U2 snRNP associated SURP domain containing)
- MARCKSL1 (MARCKS like 1)
- ANO10 (anoctamin 10)
- FCHSD2 (FCH and double SH3 domains 2)
- PRPF4 (pre-mRNA splicing tri-snRNP complex factor PRPF4)
- PROS1 (protein S)
- HSD17B10 (hydroxysteroid 17-beta dehydrogenase 10)
- CHMP6 (charged multivesicular body protein 6)
- TYK2 (tyrosine kinase 2)
- NFKBIA (NFKB inhibitor alpha)
- MAT2A (methionine adenosyltransferase 2A)
- SACM1L (SAC1 like phosphatidylinositide phosphatase)
- SMC4 (structural maintenance of chromosomes 4)
- NNT (nicotinamide nucleotide transhydrogenase)
- PIP4K2B (phosphatidylinositol-5-phosphate 4-kinase type 2 beta)
- AKR7A2 (aldo-keto reductase family 7 member A2)
- FSTL3 (follistatin like 3)
- EEIG1 (estrogen-induced osteoclastogenesis regulator 1)
- RNF220 (ring finger protein 220)
- CHEK1 (checkpoint kinase 1)
- TRAP1 (TNF receptor associated protein 1)
- PEBP1 (phosphatidylethanolamine binding protein 1)
- ICAM3 (intercellular adhesion molecule 3)
- G3BP1 (G3BP stress granule assembly factor 1)
- DENR (density regulated re-initiation and release factor)
- STAT1 (signal transducer and activator of transcription 1)
- SRSF9 (serine and arginine rich splicing factor 9)
- CHST11 (carbohydrate sulfotransferase 11)
- RALGAPB (Ral GTPase activating protein non-catalytic subunit beta)
- MRPS2 (mitochondrial ribosomal protein S2)
- LRP10 (LDL receptor related protein 10)
- EPB41L2 (erythrocyte membrane protein band 4.1 like 2)
- GALE (UDP-galactose-4-epimerase)
- CCNB1 (cyclin B1)
- MRPL23 (mitochondrial ribosomal protein L23)
- DAPL1 (death associated protein like 1)
- ENOSF1 (enolase superfamily member 1)
- SEC61A1 (SEC61 translocon subunit alpha 1)
- TCERG1 (transcription elongation regulator 1)
- TBC1D3G (TBC1 domain family member 3G)
- SNX17 (sorting nexin 17)
- ARFGAP1 (ARF GTPase activating protein 1)
- BLMH (bleomycin hydrolase)
- ODAM (odontogenic, ameloblast associated)
- CDK5RAP1 (CDK5RAP1 mitochondrial tRNA methylthiotransferase)
- WDR7 (WD repeat domain 7)
- USF2 (upstream transcription factor 2, c-fos interacting)
- DNAJC13 (DnaJ heat shock protein family (Hsp40) member C13)
- HERPUD1 (homocysteine inducible ER protein with ubiquitin like domain 1)
- IGHMBP2 (immunoglobulin mu DNA binding protein 2)
- PCBD1 (pterin-4 alpha-carbinolamine dehydratase 1)
- CH25H (cholesterol 25-hydroxylase)
- HNRNPR (heterogeneous nuclear ribonucleoprotein R)
- ABCC2 (ATP binding cassette subfamily C member 2)
- SPAG7 (sperm associated antigen 7)
- NFS1 (NFS1 cysteine desulfurase)
- MALT1 (MALT1 paracaspase)
- SLC35H1 (solute carrier family 35 member H1)
- ABL1 (ABL proto-oncogene 1, non-receptor tyrosine kinase)
- TTI1 (TELO2 interacting protein 1)
- HSD17B11 (hydroxysteroid 17-beta dehydrogenase 11)
- AGBL5 (AGBL carboxypeptidase 5)
- CDK4 (cyclin dependent kinase 4)
- IQCB1 (IQ motif containing B1)
- OXA1L (OXA1L mitochondrial inner membrane insertase)
- TLCD3A (TLC domain containing 3A)
- RPS6KA1 (ribosomal protein S6 kinase A1)
